Organism: Homo sapiens
Source: KEA3, L1000FWD kinase drug targets library
Content: genes that change under drugs that target the kinase (L1000)

Genes (433):
CXCL2, PTER, TFAP2B, CPVL, SFRP1, TSPAN31, FAM13A, EGR1, AHNAK2, TIMM8B, CACNA2D2, ST6GALNAC2, WT1, ANXA3, HP, EMP1, PAPSS2, UBAP2L, CXCL9, TGFB1I1, RABGAP1L, SMAD1, CP, CD9, ARHGEF2,
PRKCQ, ABCG2, SLC75A1, IGFBP6, BANK1, C4BPA, SMC1A, FLNB, ITGA6, FDX1, ITIH3, CNPY3, DKK3, ZFC3H1, HIPK2, CNPY2, TACSTD2, CD24, SOS1, MT1F, TF, SOD2, IRS2, GRN, EIF1AY,
DDX3X, SELENOP, RBP1, LEPROTL1, RDH11, MAB21L2, JUN, PLVAP, TSPAN4, NPR3, FOXF1, AZGP1, AGTR1, PSME4, PTGER3, CXCL8, PLBD1, RGS2, ANOS1, SRSF2, HMOX1, MAGEB2, LYPD1, DDX39A, MXRA8,
PXDN, TIPARP, ADGRG2, SCGB2A1, ARAP2, AKR1C2, LPCAT1, GPATCH8, SPEN, CDC42EP4, PCNA, SORL1, TPO, IGFBP4, CYP4B1, MINDY1, NFKBIA, ARMCX2, PIGP, BEX4, GREM1, AKAP12, DDX52, INHBA, DMD,
H1-0, HPGD, IFI27, SLC38A1, CCR7, BBIP1, STC2, SULF1, TOB2, BST2, HSP90AA1, FZD6, WEE1, TYRP1, TARDBP, THBS3, PLOD2, COL5A2, NUP58, FEM1C, COL21A1, RCAN1, CEACAM6, IFT20, UBR5,
MT1HL1, CKLF, MT1H, PHLDA1, MYL6B, MAGEA6, MAL, DENND1B, TENT5A, CXCL10, S100P, ACADM, INHBB, XIST, DDX3Y, GDF15, APOC1, VEGFA, ACKR3, OLFML2A, MAGEH1, SPTSSA, DUSP6, TRIB3, PDZD2,
C1QB, S100A7, HERPUD1, ORM1, PLEKHM1, STK26, ROBO1, PENK, NCOA2, CA1, FXYD3, TBC1D8, ANXA5, PRKCI, MN1, PPP1R12A, TNFRSF12A, LPIN2, DLK1, PDZD8, UBE2S, PIEZO2, KRT13, CITED2, C3,
ITGA3, PCK2, SERPINA5, FSD1, PTGDS, KHDRBS3, PRKD3, IFI44L, CXCL14, RRS1, MEIS2, PLCB3, FILIP1L, UCP2, SLPI, TNC, NDNF, F3, DIO2, SLC1A3, ADO, IP6K2, PTHLH, CASP2, TSPAN8,
S100A2, DHRS3, SORD, USP9X, ATF3, CDKN1A, NEFH, PROM1, GAS2, PLA2G2A, PRSS2, ASNS, HSPA1A, EVI2A, KRT8, AAK1, KDM3A, PAX8, PLIN2, SPINK1, RRM2, PRKCB, UPP1, TOP2A, GOLM1,
KCNJ16, IFI44, F2RL1, DNM1L, ABCA8, FHL2, ENC1, PHYH, PRSS3, C1QA, SCGB2A2, HAND2-AS1, NUP50, SLCO2B1, S100A8, RPS4Y1, TFRC, PLAU, FHL1, POSTN, CCN1, PIR, PEG3, FZD7, IER2,
CCL18, IGFBP2, DUOX2, HSPH1, RNF43, LAMA2, AMOTL2, CHRNA3, DCP2, CES2, CLDN8, RLF, AEBP1, EDEM1, PRP4K, MT1G, SRRT, KDM5D, LAMA4, HACD1, PDZK1, INSIG1, IGFBP5, SFTPC, DHX9,
ARMCX3, AKT3, MAP3K5, SLC39A8, LHFPL2, MAPT, NXT2, DST, TAP1, C1S, PELI1, CD59, ANGPT1, SNX11, COL11A1, SNX10, TIMM9, KLHL21, ZMIZ1, DHX15, COLEC12, ELK3, G0S2, CHAC1, DLX2,
EPB41L3, SYBU, PLEK, MAOB, PIAS1, GMPR, CX3CR1, ATF5, TUBB4B, CLU, COQ9, PI3, HMGN3, KRT14, CNIH3, DOCK4, CTBP2, TG, SERPING1, STEAP1, CNOT7, KCNJ15, APOBEC3G, ADI1, HNRNPH1,
SCGB1A1, TPSB2, ACAT1, GATA3, SERPINA3, EPB41L4B, BCL6, NEDD9, VAV3, ZIC1, KPNA2, TAC1, SPARCL1, FCMR, EFEMP1, CCKBR, POLR1D, NSF, HES1, HSPA8, DUSP5, ADAMTS5, CCDC90B, SLC12A2, CCND1,
ME1, DMXL2, SPINT1, TRIM24, NETO2, ZBTB35, MT1X, FGFR3, EGFR, LEPR, TSHR, COL15A1, SEC22B, REXO2, HMGCS1, GPM6A, ATP1A2, HSPA2, CRIP1, MT1E, CRISP3, BEX3, MT2A, NPTX2, CAST,
AKR1C3, NUP153, CREM, GLUL, ATG3, RASSF2, FBP1, RUNX1T1, ACTN1, SCGB1D2, FOSL1, KDM6A, MSH6, CCN2, FTH1, MMP11, KEAP1, UGT2B28, ATAD2, MAGEA3, UGDH, CD163, SLC35F2, SERPINF1, HOOK2,
KANK1, IL17RB, SFTPD, ARHGAP29, STXBP2, CKS2, GNG11, GULP1, DUSP1, CLDN3, TNFAIP2, RGS5, ABCC5, ASPN, DCN, EAPP, HSP90AB1, SLC25A37, JMJD6, GNPTAB, KLF2, LPL, ABHD6, HBEGF, SPRED2,
RAB21, FASTKD5, ATP6V1G1, EPS8, REG1A, PLEK2, DNAJA1, AKR1C1

Set: BRAF.LCK.MAPK14.RAF1 CPC006 HCC515 6H:BRD-K73789395-001-06-5:102.71
